CPC004 HA1E 6H-bibx 1382 dihydrochloride-10.0
Homo sapiens, Enrichr library LINCS L1000 Chem Pert

Set type: genes differentially expressed after treatment with a drug or compound
Resource: https://clue.io/

Up-regulated or higher (55):
- ABL1 (ABL proto-oncogene 1, non-receptor tyrosine kinase)
- NAXD (NAD(P)HX dehydratase)
- CHRDL1 (chordin like 1)
- CLTA (clathrin light chain A)
- MFNG (MFNG O-fucosylpeptide 3-beta-N-acetylglucosaminyltransferase)
- STK10 (serine/threonine kinase 10)
- CDK2AP1 (cyclin dependent kinase 2 associated protein 1)
- ACO2 (aconitase 2)
- HNRNPA3 (heterogeneous nuclear ribonucleoprotein A3)
- HUS1 (HUS1 checkpoint clamp component)
- ATP8A1 (ATPase phospholipid transporting 8A1)
- CFAP45 (cilia and flagella associated protein 45)
- CACYBP (calcyclin binding protein)
- NRP1 (neuropilin 1)
- EHD2 (EH domain containing 2)
- IL22RA1 (interleukin 22 receptor subunit alpha 1)
- NBR1 (NBR1 autophagy cargo receptor)
- CBFA2T2 (CBFA2/RUNX1 partner transcriptional co-repressor 2)
- MARS1 (methionyl-tRNA synthetase 1)
- CBLL1 (Cbl proto-oncogene like 1)
- BEX4 (brain expressed X-linked 4)
- GRIK1 (glutamate ionotropic receptor kainate type subunit 1)
- DNAJB12 (DnaJ heat shock protein family (Hsp40) member B12)
- PTK2B (protein tyrosine kinase 2 beta)
- DNAH3 (dynein axonemal heavy chain 3)
- HK1 (hexokinase 1)
- VCAM1 (vascular cell adhesion molecule 1)
- PPP1CA (protein phosphatase 1 catalytic subunit alpha)
- ENTREP3 (endosomal transmembrane epsin interactor 3)
- CIZ1 (CDKN1A interacting zinc finger protein 1)
- PVR (PVR cell adhesion molecule)
- MTMR7 (myotubularin related protein 7)
- GRIP2 (glutamate receptor interacting protein 2)
- PPIA (peptidylprolyl isomerase A)
- ITCH (itchy E3 ubiquitin protein ligase)
- FOXM1 (forkhead box M1)
- DDR2 (discoidin domain receptor tyrosine kinase 2)
- PPFIBP2 (PPFIB scaffold protein 2)
- EPS15 (epidermal growth factor receptor pathway substrate 15)
- ERG28 (ergosterol biosynthesis 28 homolog)
- AJAP1 (adherens junctions associated protein 1)
- TCF12 (transcription factor 12)
- BATF (basic leucine zipper ATF-like transcription factor)
- GNAI2 (G protein subunit alpha i2)
- DSG2 (desmoglein 2)
- CLPX (caseinolytic mitochondrial matrix peptidase chaperone subunit X)
- TBC1D31 (TBC1 domain family member 31)
- ADAM11 (ADAM metallopeptidase domain 11)
- TRIM13 (tripartite motif containing 13)
- EP400 (E1A binding protein p400)
- NR4A3 (nuclear receptor subfamily 4 group A member 3)
- SNCA (synuclein alpha)
- CDC45 (cell division cycle 45)
- NOTCH1 (notch receptor 1)
- ASS1 (argininosuccinate synthase 1)

Down-regulated or lower (70):
EDEM3, GHITM, CHMP1B, ANXA11, BCL7A, MAPKBP1, FBLN1, NR4A2, NRG1, EXT1, BMP1, TAFAZZIN, CHD7, AAGAB, AQP1, NUSAP1, ASPN, AP1M2, AKR1B1, HLA-DMA, KLF9, OLFML2B, CARMIL1, ATG9A, UFM1,
FAM149B1, DRAM1, GAPDH, CCHCR1, GFRA2, FBXO9, TSPAN3, ATP2B2, ABCC6, XBP1, CNPY2, ANGPT2, GOLGA2, GART, CLDN7, EML3, ADCY2, ATP1B2, OPLAH, PTPN1, DYNLL1, ABHD2, MARCKS, DLEC1, CACNB1,
BTD, EGR1, ASIC2, SPDL1, SH3BP5, BCR, CTBS, ARHGAP28, BIRC7, WNT6, CALM1, NOP14-AS1, FASN, DOCK5, SYK, ARID5B, CHI3L1, ZNF821, PUS7L, PTMA
